Genes Changed In Cerebellum Of Dox Treated FRDAkd Mice After 4 Wk Rescue GSE98790
Mus musculus, Enrichr library HDSigDB Mouse 2021

Study: GSE98790
Set type: gene signatures collected for Huntington's disease research
Resource: https://www.hdinhd.org/

Genes (19):
Gpr17, Fam234a, Cryab, Hspa1a, Rab31, Mobp, Tmem100, Dok3, Cd70, Fxn, Hspb1, Creld2, Cabp2, Dbp, Prxl2a, Pdlim2, Laptm5, Dpy30, Pdia4
